Set: CPC006 HCT116 6H-pp-110-22.2
Species: Homo sapiens
Database: Enrichr library LINCS L1000 Chem Pert
Set type: genes differentially expressed after treatment with a drug or compound
Resource: https://clue.io/

Up-regulated or higher (85):
ABHD5, ADD3, ADH5, AKTIP, ALDH4A1, ALDH6A1, APBB2, APOC4, APOE, APOOL, ASCC3, ASCL1, ASGR2, ASPH, ASS1, ATF5, ATP6V1F, ATP9A, ATXN7L1, BBLN, BBS4, BCKDK, BHLHE40, BIRC2, BLNK,
BLOC1S1, CALM1, CALU, CAPN6, CD3E, CD4, CD7, CDC14B, CDK19, CHCHD7, CHKB, CLCA1, CLEC4A, COCH, CORO1C, CRB1, CYLD, DENR, DNAH3, DPT, DR1, DUSP22, EBP, ERG28, ESM1,
GABRP, GPER1, GRM4, GUF1, HERC5, HESX1, INPP5K, ITGA8, KIF22, KLHL22, MVB12B, NPRL3, NR0B1, NRSN2, NRTN, NTRK2, NUDT21, OAS1, OXA1L, PDE4DIP, PPIA, REEP4, SEC63, SHB, SNTB2,
SOS2, SOX2, TALDO1, TANC2, TCTA, TP53BP1, WIPI1, ZNF132, ZWILCH, ZWINT

Down-regulated or lower (87):
CTTN, CEP131, ESRRA, PTPRF, MAU2, EML3, TBC1D1, EDEM3, CYLD, FNBP1, FUT3, ANKRA2, CEACAM1, C11orf71, FAM149B1, CCL5, MBOAT7, HLA-B, CLCN7, SH3BP5, LAMA3, HNRNPAB, AGFG2, EED, GPC1,
LIMCH1, DCHS1, ZNF586, CHMP1B, CLN8, DYRK1B, GIP, RFX5, DAP, RAC2, HCN2, AKR1B1, SLC37A4, NREP, PRCP, CCR9, CCDC59, DGKG, CENPC, ASIC2, ADAM12, CACNA1I, YJU2, LHFPL6, CHMP6,
HAVCR1, ATP6V1D, HLA-DMA, HINT1, DERA, GMFB, DYNLL1, PHGDH, EIF4E2, FAH, BATF, GATA3, AGBL5, DDX28, BTG3, HSPG2, LINC01565, DTNA, WASHC3, BSPRY, FCAR, JPT2, CDC40, FOXN3, ATXN2L,
CARMIL1, DTNB, RUVBL1, CNPY2, DNAJC7, CD79B, ANGPTL2, DDIT4, KLHL21, EHMT1, FKBP4, ARL6IP1
